Set: CRCGN015_MCF10A.WT.HP_24H:F09
Species: Homo sapiens
Database: Harmonizome dataset Carcinogenome Chemical Perturbation Carcinogenicity Signatures
Description: hexachlorocyclopentadiene 11.27 um perturbation at 24 h in MCF10A.WT.HP (Carcinogenome)
Set type: small molecule perturbation
Association: gene-small molecule perturbation associations by differential expression of gene following small molecule perturbation
Measurement: gene expression by L1000 assay

Increased expression (135):
- E2F2 (E2F transcription factor 2)
- MAMLD1 (mastermind like domain containing 1)
- WFS1 (wolframin ER transmembrane glycoprotein)
- SPAG4 (sperm associated antigen 4)
- SSBP2 (single stranded DNA binding protein 2)
- LAGE3 (L antigen family member 3)
- MNAT1 (MNAT1 component of CDK activating kinase)
- KIF5C (kinesin family member 5C)
- APBB2 (amyloid beta precursor protein binding family B member 2)
- PRKCH (protein kinase C eta)
- BAX (BCL2 associated X, apoptosis regulator)
- GC (GC vitamin D binding protein)
- LAG3 (lymphocyte activating 3)
- ZNF711 (ZFX family zinc finger ZNF711)
- IL12A (interleukin 12A)
- METRN (meteorin, glial cell differentiation regulator)
- PTPRJ (protein tyrosine phosphatase receptor type J)
- ALLC (allantoicase)
- TTPA (alpha tocopherol transfer protein)
- ADGRB3 (adhesion G protein-coupled receptor B3)
- SMCP (sperm mitochondria associated cysteine rich protein)
- ASTN1 (astrotactin 1)
- WIF1 (Wnt inhibitory factor 1)
- GPR20 (G protein-coupled receptor 20)
- RPL10L (ribosomal protein L10 like)
- TMPRSS11E (transmembrane serine protease 11E)
- PDZRN4 (PDZ domain containing ring finger 4)
- MELTF (melanotransferrin)
- CCDC70 (coiled-coil domain containing 70)
- IL4 (interleukin 4)
- APOC3 (apolipoprotein C3)
- FGF16 (fibroblast growth factor 16)
- SLC22A11 (solute carrier family 22 member 11)
- MROH7 (maestro heat like repeat family member 7)
- CHRNB3 (cholinergic receptor nicotinic beta 3 subunit)
- EPB41 (erythrocyte membrane protein band 4.1)
- UPK1A (uroplakin 1A)
- OR1D4 (olfactory receptor family 1 subfamily D member 4)
- ONECUT2 (one cut homeobox 2)
- CYP3A43 (cytochrome P450 family 3 subfamily A member 43)
- RFX4 (regulatory factor X4)
- MTA2 (metastasis associated 1 family member 2)
- KLHL29 (kelch like family member 29)
- RGSL1 (regulator of G protein signaling like 1)
- BCAN (brevican)
- CSRNP3 (cysteine and serine rich nuclear protein 3)
- MTUS2 (microtubule associated scaffold protein 2)
- MAB21L4 (mab-21 like 4)
- SOX5 (SRY-box transcription factor 5)
- TCHH (trichohyalin)
- SERPINA5 (serpin family A member 5)
- CPB2 (carboxypeptidase B2)
- ZNF385D (zinc finger protein 385D)
- ECEL1 (endothelin converting enzyme like 1)
- BTN1A1 (butyrophilin subfamily 1 member A1)
- BLMH (bleomycin hydrolase)
- OR1A1 (olfactory receptor family 1 subfamily A member 1)
- CCL7 (C-C motif chemokine ligand 7)
- POU3F4 (POU class 3 homeobox 4)
- NPAS3 (neuronal PAS domain protein 3)
- ATXN3L (ataxin 3 like)
- FOXE3 (forkhead box E3)
- MSH5 (mutS homolog 5)
- YOD1 (YOD1 deubiquitinase)
- ENDOU (endonuclease, poly(U) specific)
- SCRG1 (stimulator of chondrogenesis 1)
- CRYBA4 (crystallin beta A4)
- RXFP3 (relaxin family peptide receptor 3)
- CLEC2D (C-type lectin domain family 2 member D)
- GRIN2D (glutamate ionotropic receptor NMDA type subunit 2D)
- CFHR2 (complement factor H related 2)
- SYNGR4 (synaptogyrin 4)
- ODF1 (outer dense fiber of sperm tails 1)
- PBOV1 (prostate and breast cancer overexpressed 1)
- PHF10 (PHD finger protein 10)
- PIWIL1 (piwi like RNA-mediated gene silencing 1)
- SPATA6L (spermatogenesis associated 6 like)
- CBL (Cbl proto-oncogene)
- TSPO2 (translocator protein 2)
- GABRA3 (gamma-aminobutyric acid type A receptor subunit alpha3)
- ERG (ETS transcription factor ERG)
- OR10C1 (olfactory receptor family 10 subfamily C member 1)
- TNKS (tankyrase)
- SERPINC1 (serpin family C member 1)
- GABRA2 (gamma-aminobutyric acid type A receptor subunit alpha2)
- CDH20 (cadherin 20)
- MPIG6B (megakaryocyte and platelet inhibitory receptor G6b)
- TACR3 (tachykinin receptor 3)
- CYP2E1 (cytochrome P450 family 2 subfamily E member 1)
- ZFY (zinc finger protein Y-linked)
- GML (glycosylphosphatidylinositol anchored molecule like)
- BRINP3 (BMP/retinoic acid inducible neural specific 3)
- LDHAL6B (lactate dehydrogenase A like 6B)
- SLITRK2 (SLIT and NTRK like family member 2)
- GPR171 (G protein-coupled receptor 171)
- ACRV1 (acrosomal vesicle protein 1)
- GALR1 (galanin receptor 1)
- CDH10 (cadherin 10)
- CATSPERG (catsper channel auxiliary subunit gamma)
- CPNE2 (copine 2)
- DLL3 (delta like canonical Notch ligand 3)
- TAF7L (TATA-box binding protein associated factor 7 like)
- IFNB1 (interferon beta 1)
- BMP15 (bone morphogenetic protein 15)
- PARD6B (par-6 family cell polarity regulator beta)
- DDB1 (damage specific DNA binding protein 1)
- CRHR2 (corticotropin releasing hormone receptor 2)
- IL12RB2 (interleukin 12 receptor subunit beta 2)
- OR2J3 (olfactory receptor family 2 subfamily J member 3)
- S100A5 (S100 calcium binding protein A5)
- OR1G1 (olfactory receptor family 1 subfamily G member 1)
- CRYGA (crystallin gamma A)
- AFF3 (ALF transcription elongation factor 3)
- ASIC3 (acid sensing ion channel subunit 3)
- SPMAP2 (sperm microtubule associated protein 2)
- FOXN1 (forkhead box N1)
- TSBP1 (testis expressed basic protein 1)
- KRTAP5-3 (keratin associated protein 5-3)
- PCDHGA1 (protocadherin gamma subfamily A, 1)
- ZNF250 (zinc finger protein 250)
- SEMG2 (semenogelin 2)
- ZNF592 (zinc finger protein 592)
- ANP32D (acidic nuclear phosphoprotein 32 family member D)
- VTN (vitronectin)
- ZNF185 (zinc finger protein 185 with LIM domain)
- EMSY (EMSY transcriptional repressor, BRCA2 interacting)
- PDE10A (phosphodiesterase 10A)
- KMT2D (lysine methyltransferase 2D)
- CACNA1B (calcium voltage-gated channel subunit alpha1 B)
- VPREB1 (V-set pre-B cell surrogate light chain 1)
- GAPDHS (glyceraldehyde-3-phosphate dehydrogenase, spermatogenic)
- HTR1F (5-hydroxytryptamine receptor 1F)
- CYLC2 (cylicin 2)
- EPB42 (erythrocyte membrane protein band 4.2)
- SNTG1 (syntrophin gamma 1)

Decreased expression (22):
GTPBP8, HSPA8, BASP1, PRPF4, CCNB1, GDF15, MTERF3, MSN, SLC31A1, IFNGR1, LMF2, TMEM184B, RIN3, DUSP10, VPS8, SPA17, SQSTM1, LGALS9C, LSG1, PTPRK, SLC20A2, ENC1
